CRCGN015_MCF10A.TP53.M_24H:M24
Homo sapiens, Harmonizome dataset Carcinogenome Chemical Perturbation Carcinogenicity Signatures

4-nitropyrene 11.33 um perturbation at 24 h in MCF10A.TP53.M (Carcinogenome)

Set type: small molecule perturbation
Association: gene-small molecule perturbation associations by differential expression of gene following small molecule perturbation
Measurement: gene expression by L1000 assay

Increased expression (80):
SSBP2 CNRIP1 SNAP25 GET1 CASP7 TCEA2 BMS1 RINT1 EZH2 FAM32A SESN1 TIMM17B NSG2 ERCC3 UBR7 STAP2 POLR2K IDH3A RGS2 DIABLO STMN2 WIF1 DCK CNPY3 ASNS
ITGB3BP TICAM1 METTL17 ATP5ME INPP1 CPAP ATMIN OXSR1 PAFAH1B3 PARP2 PDLIM2 CCNE2 MAGEA2B MCUR1 PROM1 AGR2 NDUFA10 SYT1 CDK20 POLE2 NLRP2B ZMIZ1 HNRNPF CLDN4 SMN2
CBLL1 BLM CPEB1 CRY1 PTGS2 SP3 SLC25A14 FRG1 MAN2A2 POLR2F RUNDC3A RPH3A RPS15 RAB11A CCP110 ELP5 CHEK1 ATP1A3 PSME2 MED4 SLC25A4 NRN1 NDUFV1 KCNJ6 TINF2
TBP XPC DCP2 IMPA1 TIPIN

Decreased expression (102):
ITFG1, SGK1, MSMO1, TCTA, MSRA, DDIT4, TIPARP, IFRD2, DOCK4, PNPLA3, JMJD4, ATF5, SLC17A3, STXBP2, SOAT2, SNTB2, NPL, TMEM115, FKBP8, FNBP1L, CAPN15, AGPAT4, CCRL2, TKT, CDC42BPB,
APEH, PLA2G7, TMEM223, MAGI1, GPD1L, SLC17A2, PSKH1, ZHX2, HSD17B1, FZD10, SLC22A11, TGM4, COL17A1, ALPL, TRIM66, ANKH, SLC6A12, HSF1, DNMT3A, ACSM2A, OSBPL10, H1-2, TMCC1, FZD4, RAD50,
RNF123, ALDH7A1, MARCHF2, ASCC3, CSPG4, RARG, MID2, FGF18, ACADL, CUX1, RUSF1, AK4, TTPA, CNN3, SYNJ2BP, AQP9, OSBP2, ATF6, CYP39A1, ACOX2, VPS35, GALNT6, MED22, DYRK4, DCXR,
ERC1, TRPM8, TSC22D3, AHDC1, THAP11, CCN6, DOK3, PEX10, KCNK1, TULP4, SYNPO2L, RASA2, CNOT3, TP73, TBC1D8B, ERI3, PAFAH2, BPHL, MAP3K5, VPS28, MINPP1, DRC11, GPR161, WDR7, HPR,
RHOBTB1, ACOX1
